Organism: Homo sapiens
Source: Enrichr library LINCS L1000 Chem Pert Consensus Sigs
Set type: genes differentially expressed after treatment with a drug or compound
Resource: https://maayanlab.cloud/sigcom-lincs/#/Download

Up-regulated or higher (245):
LRRC1, SH3BP4, HIC2, RND3, C1QB, KAZN, FAM13A, AMDHD2, DLG5, KLK2, ATP2A2, ANXA3, CCNL2, ARNT2, TBC1D4, FASN, LAMC1, KIF5B, IL7R, ADGRG6, CXCL1, DHCR24, PSRC1, ITGA6, KIF20A,
BST2, AMPD3, C1QA, FEM1B, CSGALNACT1, SPEN, SCD, IGF2BP3, IKZF1, KLK3, HACD1, TRIB3, COL6A2, OAS3, IRAK1, IARS2, SLC24A3, AZGP1, SUSD6, FAM50A, SPON2, RPS6KA5, PAFAH1B1, PACSIN2, ACSL3,
ABCC5, LUM, RNASE3, MED13L, SORT1, MRPS16, ERLIN1, PGGHG, ACSL1, CLGN, GABRE, MID1, NBL1, TBC1D8, LCP1, USP7, DVL1, MAP3K5, TENT5A, COL6A1, MICALL2, GNG12, NKX3-1, SOX4, HMG20B,
EXT1, CXCL9, PDGFC, NAV2, MAGEA12, PIP, RBM34, PPARG, KYNU, LSM5, MEIS2, TM4SF1, VNN1, PDZRN3, LDLR, PCNA, ZBTB18, TBL1X, IRS1, ID1, NID1, PRKCSH, LY6E, P2RY13, SCML1,
SVIL, IRS2, MID1IP1, CHMP4A, LEF1, TMPRSS3, DCN, ANKRD10, ZEB1, TNFAIP2, MAN2A1, TRIM29, LGALS3BP, TCF20, ZFPM2, EDRF1, PHC2, TSPAN8, CYBRD1, DDAH1, SRC, FBLN1, RTN1, SLC7A1, RREB1,
GATA2, IL2RG, FXYD3, NUSAP1, WNT5A, RERE, HOOK2, CHN1, KLHL21, DEGS1, PLAT, JCHAIN, HERC2, TBC1D9, ACTN1, NUP50, ERBB3, CARS2, LTF, SYNM, SNAI2, DHCR7, PIEZO1, CDR2L, ZNF318,
COL4A6, PMP22, ERBIN, USP33, PGD, NTS, GNA11, CHSY1, SLA, MAPK6, PRAME, CEBPB, MAGEA1, IFI16, PPP3CA, TBX3, SERPINB5, HNRNPH3, ZBTB16, CDA, MAGEA6, RELB, SHTN1, SORD, HDHD5,
ALOX5, DNAJA3, PURA, PANK2, DACH1, TTC3, SLC39A4, IL13RA2, HMGCS1, TFAP2C, KDM3A, HHEX, SLC36A1, SREBF1, EVI2A, SERPINA1, MSLN, NPDC1, PLOD1, PDZD8, TYMP, RAB25, AMIGO2, BID, EFNA1,
PRKCA, CXCL13, MSRB2, CLEC2B, MICALL1, SLC6A8, ETS2, HEXB, SLC35E2B, TM9SF3, ITPRID2, MLPH, RXRA, FST, ALOX5AP, FADS1, SFRP1, EMILIN1, COL7A1, FARSA, MAGEA3, JAG1, GSTM3, EHBP1L1, CRTC3,
ADAMTS1, SOX9, MNT, COL4A5, TMEM158, SLCO3A1, IDH1, TNNI2, GALNT7, CPS1, LIMCH1, LTBP3, ELOVL5, RIN2, INSIG1, TLE4, ARHGAP6, TCF12, LRIG1, NRIP1

Down-regulated or lower (246):
AHCYL2, CBLL1, SST, SCRG1, IFNG, SDC2, ALDH1A1, UEVLD, HOPX, EFHD1, FMO2, STARD7, BTG3, SCG5, DEF8, PCSK1N, MRS2, CXCL14, TMEM176A, NDRG4, DCPH1, MT1M, SUMO3, TANK, TAGLN3,
RIMBP2, IL1A, MYCN, NANOG, PTGER3, PFKL, E2F2, COMMD8, STMN2, PDGFD, CMAS, ZNF586, CST6, SERPINB9, IFI27, UQCRC2, NPIPB3, PHLDA1, OLFM1, MAGT1, ITGB1BP1, POLR2I, WIF1, SLC17A3, CA4,
TMEM176B, NPR3, SDHD, ZG16, ADH1C, CDC20, CA14, MT1E, NDUFV2, ATP1B2, TNFAIP6, BPIFA1, TXNL1, UGP2, COMP, MAMLD1, BPGM, MBD2, GPR19, TUBB2B, COX5B, SINHCAF, EDNRB, RBM3, AQP1,
TRAPPC3, U2AF1, IRF4, STRAP, MRPL15, RAB11FIP1, CCNC, CGRRF1, CCK, UGT2B17, KIF1A, CALB1, PROM1, CCND2, FABP5, S100A9, MAL, CLDN10, POLR3G, SLC4A4, PPFIBP1, POSTN, GNLY, FGFR1, CLCA1,
LEFTY1, GYPC, HBB, AKIRIN1, SELENOT, AQP8, CIAO1, GATM, SGCB, ITM2C, TRIM22, DHRS9, CRYAB, SORBS3, CDO1, SPINK4, MED21, SCEL, RNF125, GNAI1, MMP1, RAMP1, CLCA4, LSM1, LYN,
GAL, MCL1, SSR3, BCAT1, UCHL1, MAN1A1, ACAA2, CREB3L1, ABCB1, GDF3, LITAF, SMAGP, NPTX2, CYCS, SIX1, LYPLA1, KRT6A, VDAC3, AREG, PLAU, CTNNA2, MAP1LC3B, CCL5, TAGLN2, PRMT1,
TXNDC9, SPINK5, GLDC, GPR137B, ASCL1, RIOK3, PRR5L, PGAM1, MPPED2, CRABP1, OLFML2A, EMP1, KLF9, CRABP2, LDB2, KCNJ16, CEACAM7, HEY2, CD200, SRPX2, DLST, MDFIC, RARRES2, MS4A12, MT1F,
ABCG2, RBP1, S100A7, TFPI2, HIPK3, APBB2, GOLT1B, BAX, EIF4EBP1, ALPL, MUC2, TSPAN31, PKP2, S100A8, PNMA2, SLC12A1, MT1HL1, COX7A1, TSPYL5, CXCL8, HSPA2, SNAP25, GNA13, S100A10, LGALS1,
PTPRD, DNAJB9, ANXA2, SPRR1B, L1TD1, IL1R2, PTGIS, PEX2, NSG1, NIP7, MRPL39, PAPSS2, THBS1, GATC, ETNPPL, MT1G, MMADHC, GPM6B, ANXA1, RECQL, MAGEH1, HSD11B2, TUBB2A, B4GALT6, ALB,
FGF1, GAPDH, CPT1A, SYT1, SCG3, EXOC5, INA, MT1X, AMACR, SCNN1B, CNOT4, IL17RB, CD74, AK4, TBX2, TAC1, MATN2, CD34, MT1H, ETNK1, LRRC17

Set: Metixene
